NFE2L2 KO MOUSE GSE867 CREEDSID GENE 1362 DOWN
Mus musculus (genes given as human orthologs), ChEA3 benchmark signatures

Content: genes that go down after a single transcription factor is knocked out, knocked down or overexpressed (GEO study)

Genes (203):
HEBP1, GABARAPL1, XDH, COMT, GCK, ACP5, SURF4, ALDH1A1, APOC1, CD5L, ESD, TYROBP, AOX1, TMSB4X, C1QA, GSTM1, SLC39A4, UGDH, HP, ACADM, CYB5A, HRG, ACTG1, TSPO, MARCO,
RPL19, DIO1, PERP, EEF1A1, HGD, ALDH7A1, HPX, GC, NDUFV1, PCYT2, FABP1, TMEM176A, HSD17B11, GDPD3, PLK3, CD81, CD74, MAN2A1, MGST1, UBC, SLC25A19, AZGP1, PGRMC1, KRT8, ABCC3,
NFKBIA, HMGCL, ATP5MK, ADH1A, PARK7, RPL37, ACOX1, OAT, HADH, LBP, GNMT, HSD17B10, HK1, VNN3P, GNAI2, UQCRC2, ADIPOR2, SERPINF1, ELOVL5, PSEN2, SLC22A1, IFI27, MMUT, ABCB4, GPX4,
HSD11B1, AMBP, C3, SHISA5, APOA5, ASGR1, PRDX5, AKR1A1, HMGCS2, F11R, MPEG1, TOMM7, TKT, FAM120A, FBP1, FMO1, AMY1A, ABCG2, VNN1, CHPT1, POLR2M, APOA1, CREG1, TMEM176B, AK2,
PTP4A1, NFE2L2, CSTB, CMBL, MIA2, G0S2, EPHX1, PEX11A, CTSS, SERPINA6, COX6A1, SMOC1, ECI1, SIRT3, ECH1, EIF1, CXCL13, CYP2E1, DNAAF10, GSTM3, RGS16, SQSTM1, HSP90AB1, PON1, HMOX1,
HSPA8, C1QC, FABP2, PPP2R5A, CTSD, TMEM205, APOE, SLC27A5, ACAA2, NR1I3, PLIN2, PRODH2, CYB5B, GSTA2, AQP9, GRINA, EPHX2, LY6E, F2, SLC25A47, UGT1A10, LONP2, RETSAT, REEP6, CYP1A2,
ARG1, ALDH3A2, PABPC1, LGALS1, FAH, CDO1, SERPINA12, TDO2, ID2, SARDH, MIA3, ZFP36L1, RTN4, HSD3B7, DCN, SCP2, BAAT, ANXA5, LAMP1, SOD2, PRDX6, ALDOB, CIDEB, RIDA, ALDH2,
AQP8, PIGR, B2M, NDUFB5, ITM2B, CPT2, OTC, PSMD1, CXCL1, HSD17B4, DHRS4, GNAS, UBD, GSTA3, GCLC, FTH1, INMT, ECI2, H2BC4, ME1, CRYZ, LAPTM5, CTSZ, AADAC, PCDHA12,
PSMB8, GNPNAT1, ALAS2
